Estrogen
Mus musculus, PROGENy, top 500 responsive genes

Method: consensus signature learned from many pathway perturbation experiments; genes are ordered by significance

Genes that rise when the pathway is active (215):
- Greb1: weight 17.24
- Tff1: weight 14.43
- Ret: weight 10.72
- Hey2: weight 11.48
- Pgr: weight 8.53
- C5ar2: weight 4.73
- Cxcl12: weight 12.48
- Npy1r: weight 10.66
- Calcr: weight 5.40
- Il17rb: weight 11.42
- Snx24: weight 6.90
- Arl3: weight 3.95
- Nkain1 (Na+/K+ transporting ATPase interacting 1): weight 4.73
- Fkbp4: weight 8.26
- Igfbp4: weight 11.65
- Siah2: weight 9.44
- Msmb: weight 4.55
- Elovl2: weight 8.69
- Celsr2: weight 8.67
- Eps15l1: weight 3.14
- Dscam: weight 4.14
- Prss23: weight 8.76
- Slc25a24: weight 3.67
- Deptor: weight 7.46
- Nrip1: weight 10.02
- Pcp4: weight 6.37
- Armcx6: weight 3.36
- Tasor2: weight 4.94
- Ddx10: weight 4.63
- Adora1: weight 5.02
- Asb13: weight 6.99
- Cep43: weight 2.47
- Cap2: weight 5.01
- Plac1: weight 5.07
- Rara: weight 3.02
- Eeig1: weight 5.76
- Wwc1: weight 5.59
- Ctr9: weight 4.82
- Sec14l2: weight 5.24
- Mpped2: weight 3.92
- Rbbp8: weight 6.83
- Frk: weight 4.90
- Adcy9: weight 3.25
- Egr3: weight 16.08
- Wfs1: weight 4.22
- Slc7a5: weight 11.22
- Ppif: weight 10.13
- Rcl1: weight 4.22
- Sdk2: weight 1.88
- Stc2 (stanniocalcin 2): weight 10.29
- Tfap2c: weight 5.43
- Adcy1: weight 2.35
- Slc39a6: weight 3.83
- Foxc1: weight 5.40
- Myc: weight 11.98
- Chst8: weight 2.52
- Ogfod1: weight 3.55
- Dgkz: weight 3.30
- E2f6: weight 4.20
- Slc26a2: weight 8.20
- Cuedc1: weight 2.97
- Crkl: weight 3.03
- Rai14: weight 5.65
- Hspa13: weight 4.97
- Amfr: weight 3.02
- Akap1: weight 3.62
- Wnt4: weight 4.22
- Cep135: weight 3.15
- Tiparp: weight 9.54
- Cyp26b1: weight 3.33
- Mamld1: weight 4.89
- Itpk1: weight 2.16
- Lrig1: weight 4.91
- Chpt1: weight 3.57
- Rap1a: weight 2.19
- Sdc2: weight 4.80
- Dynlt3: weight 4.06
- Ostf1 (osteoclast stimulating factor 1): weight 3.09
- Tsku: weight 4.50
- Tmprss3: weight 3.33
- Areg: weight 7.88
- Fzd7: weight 7.01
- Pax9: weight 2.46
- Ptges: weight 5.76
- Cops8: weight 1.84
- Myof: weight 4.58
- Sybu: weight 4.49
- Bcl2: weight 1.76
- Amd2: weight 5.27
- Amd1: weight 5.27
- Chrna5: weight 4.31
- Abhd2: weight 4.56
- Npy5r: weight 1.76
- Slc39a8: weight 3.80
- Hdac11: weight 1.88
- Elf1: weight 3.89
- Armcx3: weight 3.95
- Tfcp2l1: weight 3.56
- Mgp: weight 5.94
- Nkrf: weight 2.24
- Adra2a: weight 2.89
- Slc30a1: weight 4.79
- Smpdl3b: weight 1.85
- Grhl2: weight 3.30
- Ramp3: weight 1.68
- Tdrd1: weight 1.57
- Ca8: weight 2.31
- Cep85: weight 2.21
- Trpc6: weight 2.01
- Dscc1: weight 3.52
- Nxph3: weight 1.50
- Hddc2: weight 2.17
- Lins1: weight 2.00
- Stk24: weight 1.35
- Tcerg1: weight 2.35
- Tma16: weight 3.69
- Nmrk1: weight 2.99
- Gfra1 (glial cell line derived neurotrophic factor family receptor alpha 1): weight 2.37
- Klk11: weight 2.13
- Oxr1: weight 2.82
- Ppm1e: weight 1.84
- Slc4a10: weight 1.27
- Abce1 (ATP-binding cassette, sub-family E member 1): weight 4.21
- Etnk2: weight 3.04
- Cdca8: weight 4.63
- Chd9 (chromodomain helicase DNA binding protein 9): weight 2.13
- Casp7: weight 4.22
- Dgke: weight 1.44
- Max: weight 1.58
- Ttf2: weight 2.78
- Sstr2: weight 2.67
- Grik3: weight 1.08
- Hbs1l (Hbs1-like (S. cerevisiae)): weight 1.48
- Chsy1 (chondroitin sulfate synthase 1): weight 4.64
- Abat: weight 4.29
- Hsd11b2: weight 4.30
- Ptp4a2: weight 2.50
- Ippk: weight 2.22
- Zfp11: weight 2.43
- Slc10a3 (solute carrier family 10 (sodium/bile acid cotransporter family), member 3): weight 2.36
- Thsd4: weight 1.88
- Wdr3: weight 2.83
- Isyna1: weight 2.22
- Rhod: weight 2.94
- Arhgap26: weight 2.44
- Polr1e: weight 2.42
- Rbm15: weight 1.67
- Nolc1: weight 4.27
- Ipo5: weight 2.28
- Zpr1: weight 2.82
- Rars2: weight 1.06
- Nab2 (Ngfi-A binding protein 2): weight 3.04
- Nt5dc3: weight 2.57
- Blvrb: weight 3.40
- Cdv3: weight 2.65
- Pard6b: weight 2.14
- Mpc1: weight 1.92
- Paics: weight 3.22
- Cep97: weight 1.92
- Atp2a2: weight 2.18
- Sec61a2: weight 1.25
- Map6d1: weight 1.66
- Ssr3: weight 3.10
- Exosc2 (exosome component 2): weight 2.63
- Noc3l: weight 3.92
- Cdc14a: weight 1.37
- Rnf14: weight 2.14
- Erlin1: weight 2.44
- Tnpo1: weight 1.94
- Entrep1: weight 2.30
- B4galnt1: weight 1.54
- Arhgef10l: weight 1.60
- Dnajc2: weight 2.07
- Sema3g: weight 2.88
- Serpina3f: weight 6.64
- Serpina3m: weight 6.64
- Serpina3c: weight 6.64
- Twnk: weight 3.19
- Esr2: weight 0.95
- Brca2: weight 3.97
- Polq: weight 2.96
- Seh1l: weight 3.50
- Uggt1: weight 1.44
- Zfp473: weight 2.16
- Slc29a1: weight 3.48
- Fdft1: weight 3.08
- Srsf1: weight 1.88
- Sfmbt1: weight 1.59
- Wdhd1: weight 4.10
- Slc19a2: weight 4.47
- Jarid2: weight 2.55
- Snx10: weight 3.50
- Ccnd1: weight 7.05
- Zfyve21 (zinc finger, FYVE domain containing 21): weight 2.21
- Srpk1: weight 2.37
- Gga2: weight 1.70
- Mphosph9: weight 2.95
- Arhgef18: weight 3.14
- Cpap (centrosome assembly and centriole elongation protein): weight 2.36
- Brip1: weight 4.26
- Nol8: weight 2.52
- Rhobtb3 (Rho-related BTB domain containing 3): weight 3.13
- Znhit6: weight 2.16
- Slc16a1: weight 2.62
- Gins3: weight 3.59
- Tspan5: weight 2.35
- Srsf7: weight 2.43
- Eif5b (eukaryotic translation initiation factor 5B): weight 2.12
- Tat: weight 0.90
- Calml4: weight 1.86
- Eif3j1: weight 2.71
- Eif3j2: weight 2.71
- Ccdc86: weight 3.80
- Krt13: weight 5.15
- Dlg5 (discs large MAGUK scaffold protein 5): weight 1.77

Genes that fall when the pathway is active (285):
- Erbb3: weight -4.88
- Comt: weight -3.05
- Abcc5: weight -4.85
- Misp: weight -4.33
- Epb41l5: weight -3.43
- Sh3bp4: weight -4.88
- Kcnj3 (potassium inwardly-rectifying channel, subfamily J, member 3): weight -2.98
- Plpp2: weight -4.47
- Il1r1: weight -6.87
- Rhbdf1: weight -3.66
- Cab39l: weight -4.13
- Rab27b: weight -5.89
- Rab9: weight -6.01
- Hdac7: weight -2.04
- Zdhhc7: weight -4.83
- Sidt1: weight -4.23
- Elf5 (E74-like factor 5): weight -3.22
- 6430548M08Rik: weight -3.62
- Tmem135: weight -3.50
- Casp9: weight -2.44
- Cldn9: weight -2.08
- Cldn4: weight -3.83
- Gata3: weight -6.00
- Pik3r3: weight -5.50
- Atp2a3: weight -2.88
- Esr1: weight -1.30
- Sgcg: weight -4.18
- Bmp7: weight -2.77
- Ppt1: weight -4.29
- Zfp467: weight -2.65
- Rnd3: weight -9.61
- Sh2d4a: weight -3.01
- Bcam: weight -2.57
- Rarg: weight -2.28
- Ssh3: weight -2.64
- Pacsin2: weight -3.19
- Ech1: weight -4.09
- Cbx6: weight -4.22
- Vps37c: weight -1.76
- Atp2c2: weight -2.14
- Ephb4: weight -2.43
- Bik: weight -6.10
- Litaf: weight -3.80
- Fbp1: weight -4.86
- Galnt6: weight -3.34
- Fam110b: weight -3.46
- Fut9: weight -1.83
- Tcaf1: weight -3.18
- Pik3r2: weight -2.09
- Fam53b: weight -2.20
- Rprm: weight -2.55
- Ccng2: weight -8.00
- Foxa1: weight -4.37
- Hexa: weight -2.08
- Galnt10: weight -3.30
- Tom1l2: weight -2.11
- Blnk: weight -5.71
- Capn9: weight -1.50
- Dnajc22 (DnaJ heat shock protein family (Hsp40) member C22): weight -2.85
- Atp6v0a4 (ATPase, H+ transporting, lysosomal V0 subunit A4): weight -3.63
- Ptms: weight -2.93
- Cdc50a: weight -3.09
- Spint1: weight -3.59
- Plekhf2: weight -5.21
- Vps28: weight -2.85
- Acaa2: weight -2.23
- Cyrib: weight -2.12
- Notch3: weight -2.32
- Tmem131l (transmembrane 131 like): weight -3.37
- Slc35h1: weight -1.65
- Tspan9: weight -1.62
- Numa1: weight -2.22
- Bak1: weight -3.59
- Sgsm3 (small G protein signaling modulator 3): weight -1.81
- Cdh3: weight -3.83
- Trim24: weight -1.82
- Ache: weight -1.80
- Zfp710: weight -1.42
- Epn3: weight -3.23
- Tmem132a: weight -2.01
- Slc4a8: weight -1.85
- Ppp1r37: weight -1.28
- Rab25: weight -2.64
- Fkbp8: weight -1.82
- Abcg1: weight -3.66
- Actr1b: weight -1.96
- S100a13: weight -1.76
- Lin7a: weight -2.64
- Slc35a1: weight -3.65
- Trim62: weight -1.95
- Myo6: weight -3.29
- Dcp2: weight -2.50
- S100a14: weight -2.97
- Arhgap12: weight -5.80
- Taok3: weight -2.62
- Lypd3: weight -3.81
- Tacstd2: weight -2.70
- Il17rc: weight -1.55
- Selenbp1: weight -5.83
- Efemp1 (epidermal growth factor-containing fibulin-like extracellular matrix protein 1): weight -3.85
- Rfx5: weight -3.40
- Sema4c (sema domain, immunoglobulin domain (Ig), transmembrane domain (TM) and short cytoplasmic domain, (semaphorin) 4C): weight -3.02
- Atp8a1: weight -2.51
- St3gal1: weight -4.28
- Rnd1: weight -4.39
- Sycp2: weight -2.01
- Bcas1: weight -5.02
- P2rx2: weight -1.12
- Tuft1: weight -5.79
- Traf4 (TNF receptor associated factor 4): weight -2.58
- Abca1: weight -2.93
- Nbea (neurobeachin): weight -3.74
- Enc1: weight -5.93
- Pcgf2: weight -1.60
- Plppr2: weight -1.83
- Pkp2: weight -3.02
- Inpp5j: weight -1.68
- Ephb3 (Eph receptor B3): weight -2.07
- Dcaf11: weight -1.95
- Cry2: weight -1.85
- Zer1: weight -1.72
- Sgsm2: weight -2.25
- Pdzrn3: weight -3.55
- Cldn3: weight -3.22
- Coro2a: weight -2.96
- Tfpi: weight -3.19
- Epha7: weight -2.40
- Camk1d (calcium/calmodulin-dependent protein kinase ID): weight -2.26
- Sil1 (SIL1 nucleotide exchange factor): weight -1.88
- Trim3: weight -1.21
- Rbl2: weight -2.68
- Rabep2: weight -1.49
- Hoxc13: weight -2.54
- Ldoc1: weight -2.66
- Rap1gap: weight -1.54
- Lrp10 (low-density lipoprotein receptor-related protein 10): weight -3.30
- Prkg1: weight -1.92
- Cdc42se1: weight -2.36
- Alad: weight -2.55
- Mccc1: weight -2.72
- Dyrk1b: weight -1.79
- Wsb2: weight -3.02
- Traf5: weight -2.47
- Acvr1: weight -3.48
- Mknk2 (MAP kinase-interacting serine/threonine kinase 2): weight -4.38
- Tada3: weight -1.39
- Zfand3: weight -1.96
- Kazald1: weight -1.46
- Spdef: weight -2.60
- Ergic3 (ERGIC and golgi 3): weight -1.43
- Arhgap35: weight -1.85
- Pawr: weight -2.63
- Pxmp4: weight -1.87
- Pgls: weight -1.85
- Drd1: weight -2.03
- Aktip: weight -2.53
- Tsc22d4: weight -1.67
- Ist1: weight -1.90
- Nuak1: weight -4.24
- Washc5: weight -2.34
- Fhip2b: weight -1.28
- Sh3glb2: weight -1.73
- Dram1: weight -6.45
- Acot8: weight -1.55
- Ube2h: weight -2.61
- Tns3: weight -3.56
- Fzd4: weight -2.44
- Igsf3: weight -2.62
- Dlx2: weight -2.82
- Nvl: weight -2.46
- Vipr1: weight -2.40
- Pold4: weight -2.85
- Tsc22d3: weight -4.01
- Tram2: weight -3.07
- Larp6: weight -2.11
- Vegfb: weight -2.35
- Sox13: weight -1.81
- Efna1 (ephrin A1): weight -8.80
- Arhgef16: weight -1.30
- Gns: weight -2.52
- Ankmy2 (ankyrin repeat and MYND domain containing 2): weight -2.86
- Khnyn: weight -2.25
- Psd4: weight -1.74
- Eps8l2: weight -1.96
- Ehd3: weight -1.58
- Kdm5b: weight -2.81
- Arhgef38: weight -1.26
- Sqstm1: weight -3.24
- Ffar2: weight -3.02
- Adipor2: weight -2.62
- Rgl2: weight -2.72
- Ift20: weight -2.83
- Trafd1: weight -2.83
- Capn1: weight -1.97
- Arl15: weight -2.57
- Rmnd5b: weight -2.07
- Gtf2ird1: weight -2.78
- Serpinb1a: weight -3.05
- Dctn2: weight -1.16
- Meaf6: weight -1.85
- Tril: weight -1.95
- Uba1: weight -1.49
- Cab39: weight -3.20
- Tspan1: weight -2.39
- Bcl2l1: weight -2.82
- Ncoa2: weight -2.13
- Tgif1: weight -3.38
- Atp6v1h: weight -1.41
- Scyl3: weight -2.64
- Gatad1: weight -1.98
- Ubxn1: weight -1.45
- Arl4a: weight -3.77
- Wasl: weight -1.73
- Erbb4: weight -1.59
- Unc5c: weight -1.30
- Cdyl: weight -1.85
- Btg2: weight -5.50
- Lamb2: weight -2.93
- Cers2: weight -1.94
- Wdr83os: weight -1.80
- Bsdc1: weight -1.57
- Clec2d: weight -2.24
- Clec2h: weight -2.24
- Spata20: weight -2.74
- Inppl1: weight -2.09
- Rab1b: weight -2.20
- Card14: weight -0.90
- Slc16a2: weight -2.17
- Tet3: weight -1.72
- Slc12a5: weight -1.55
- Scnn1a: weight -2.33
- Arfgap2: weight -1.60
- Sccpdh: weight -2.33
- Rab5b: weight -2.58
- Exoc7: weight -1.30
- Tpk1: weight -2.09
- Pdp1: weight -3.34
- Zfp36l2: weight -3.19
- N4bp3: weight -2.43
- Id1 (inhibitor of DNA binding 1, HLH protein): weight -9.19
- Wnt7b: weight -2.20
- Stap2: weight -2.69
- Casd1: weight -1.81
- Tspan31: weight -2.79
- Ptprf: weight -2.56
- Basp1: weight -2.18
- Dynlrb1: weight -1.11
- Gyg1: weight -2.99
- Arhgap1: weight -1.21
- Prkar1a: weight -2.01
- Nagk: weight -2.78
- Lxn: weight -4.39
- Prkch: weight -2.42
- Rcan3 (regulator of calcineurin 3): weight -2.01
- Celf3: weight -1.02
- Vps54: weight -2.46
- Trim37: weight -2.02
- Acss3: weight -2.27
- Apod: weight -2.88
- Eef1a2: weight -2.31
- Ikzf2: weight -1.80
- Jup: weight -3.25
- Sh2b1: weight -1.25
- Furin: weight -2.38
- Cacnb3: weight -2.09
- Rogdi: weight -2.29
- Ssbp2: weight -3.26
- Grb14: weight -3.29
- Crisp1: weight -2.29
- St8sia4: weight -3.64
- Fyco1: weight -1.97
- Dbn1: weight -1.91
- Zhx2: weight -2.08
- Ctnna1: weight -1.49
- Cyb5r1: weight -2.45
- Ptpru: weight -1.72
- Sema4a: weight -1.40
- Slc50a1: weight -2.06
- Scarb2: weight -1.80
- Neu1: weight -3.23
- Mgat4b: weight -2.08
- Bckdhb: weight -1.92
- Csrp1: weight -3.15
- Garem1: weight -3.03
- Ar: weight -1.59
